Organism: Homo sapiens
Source: Harmonizome dataset LINCS L1000 CMAP Signatures of Differentially Expressed Genes for Small Molecules
Set type: small molecule perturbation
Association: gene-small molecule associations by differential expression of gene following small molecule perturbation
Measurement: gene expression by L1000 assay

Increased expression (111):
CCNG2, SPAG4, FOXC1, LAMP2, BASP1, RSRP1, PDZK1IP1, SOX9, H2AC6, SLC1A1, EFNB2, STX7, KIF2C, TDRD7, GSN, SKP1, KLF10, H2BC12, ASAH1, LGMN, FUCA1, AKR1C1, GLS, H2BC6, PINK1,
CTSA, GABARAPL2, RPS4Y1, SGK1, PRKAR1A, FAM50A, CYFIP2, CTSL, MAP1LC3B, KLHL24, STXBP1, MAGED2, MXRA7, BAG3, YPEL5, H2AC8, SAT1, ABHD2, SCPEP1, WDTC1, RRAGC, PLPP3, TPP1, H2BC5, TM7SF2,
UGCG, AKR1C2, HEXIM1, ABCB6, FBXO21, CYP1B1, CD47, H2AC11, CTSB, ADCY9, SMAD3, KDM5D, MVP, ATP5IF1, TBX2, ACSL3, H2BC12L, MEF2C, CDKN1A, BRD8, RPS27L, IDS, GSTM3, RAMP1, H2BC4,
CSGALNACT1, H2AC14, EIF1AY, NEAT1, DSP, H2BC8, CEMIP2, H3C10, MYO6, IER5, FOLR1, VDAC1, IGF2R, BTG1, H1-2, H2BC7, KRT17, STOM, FLRT3, SKAP2, HOOK2, BNIP3L, H2BC9, ABCA5, CETN2,
CCDC92, UBE3B, PIK3IP1, ATP6V1G1, DDX3Y, ZNF185, NEU1, 1060P11.3, NPEPPS, H2BC21, RAPGEF2

Decreased expression (114):
STEAP1 POLE2 MAGEA6 SNRPB RRM2 TIPIN SLC29A1 RARRES2 IFITM1 NPDC1 ASPN PYCR1 AEBP1 COL3A1 COL1A2 ITM2A SORD SPR SPARC MCM2 XBP1 MSH6 DTL MCM7 GINS1
ADH1B MLLT11 MFAP5 MYC UNG GALNT14 MTHFD1 WT1 UCK2 TSPAN4 LOXL1 COL6A2 PTGS2 IFITM3 IGFBP4 GINS2 NAT10 MAGEA3 C3 LTF MCM6 VCAN FEN1 TRMT11 SMAGP
SKP2 EIF4EBP1 MCM4 DPT PARP2 PUM3 RFC3 ADORA2B MRTO4 DUT TMEM109 TSEN2 XIST PDE4A CDC6 TCF4 PDSS1 STEAP3 FXYD5 TLR4 MCAM IGFBP2 LMNB1 MCM3 CAD
DDX21 LRIG1 MPO MCM10 NOP16 SRM CCNE2 LUM HSPA14 ARHGDIB PRPF19 RCN1 CCDC86 MYB WDR74 PDHX EMP3 GEMIN4 TRBC1 TSR1 IFRD2 MCM5 NME1 RPP38 PA2G4
LY6E PPIF CPB1 PIP MTA1 EREG SLC39A8 PAICS SYNCRIP RRS1 SUV39H1 TMEM97 NDUFAF4 CDC25A

Gene set: BRD-U64521890_XMD16-144_HT29_24_h_3.33_um
